Gene list: CPC013 MCF7 24H-hy-10992-10.0
Species: Homo sapiens
Database: Enrichr library LINCS L1000 Chem Pert
Set type: genes differentially expressed after treatment with a drug or compound
Resource: https://clue.io/

Up-regulated or higher (94):
HBS1L ARHGAP19 PDGFRL PTGES LRP3 CEP76 CCL17 AKT1 GUCY1B2 NR1H2 ETV2 COPZ1 BHLHE40 PRPF18 GGCX CRYZ COPS8 DPT MAB21L1 NEU2 VEGFA CCDC144A ATN1 IL22RA1 ATP2B1
PPP3R1 CCNA2 ARHGAP22 CPD HIBCH CEP164 FUS PROS1 AKR1C2 NPR2 NPAS2 SPACA9 PRR14 ACAA2 MARK1 ITGB3 COPZ2 DTNA ASAP2 ATXN1 IFNW1 PXMP2 CYP2E1 KCNA3 PPFIBP2
ABCF2 DTX2 GZMK LMO4 NBR1 RPA1 MPP3 DUSP22 KCNK5 AP3B1 MEIS3P1 ACSF2 IFT122 APOE CDKN2D COPS7B HSPA1L PPIA UGCG ANK2 NCR3 HUS1 KRT84 QKI XIST
PNP REEP4 KLHL20 TAF6 MT1G AASS RPAIN EI24 IFNGR1 PKP3 PLPBP AOX1 FGA ADCY9 LOC145678 NPEPL1 GAR1 RABL6 HAVCR1

Down-regulated or lower (105):
AAK1, ADAMTS8, ADCK2, ADCY1, ANKRD2, ANKRD36BP2, ANKRD55, ANXA2, ANXA5, AP1M2, ARIH2, ARL1, ARPC2, ASIC2, ATP6V1D, BABAM2, BLVRA, BMP1, BTC, BZW1, C22orf31, CAPRIN1, CASP3, CAT, CCDC33,
CCDC40, CCL5, CD86, CDK19, CDV3, CELSR1, CHI3L1, CHI3L2, CHMP6, CIAO3, CMKLR1, CNOT4, CPNE3, CREBL2, DAXX, DCP1A, DCPS, DEGS1, DNAJA3, DNAJC12, DNAJC4, DPP4, DUSP4, EED, EFCAB14,
EIF4EBP1, ELF5, EML3, EPHA3, ESRRA, FAM162A, FCRL2, FOLH1, FTCD, GAA, GFER, GFI1B, GGTLC2, GHRHR, GIP, GNG11, GNPDA1, GP2, GPR25, GPX7, GRIA3, GRN, GUCY1A2, H3C11, HADHB,
HAND2, HEXIM1, HFE, HGFAC, HLA-DMA, ICAM3, IFNA2, JMJD6, KAT6A, MROH7, NOP14-AS1, NTRK2, NUSAP1, OPLAH, OXCT1, PLXND1, POLD4, QTMAN, RFC2, RTL10, SINHCAF, STAT5B, TENT5A, TFDP1, TIMM17B,
TSPAN3, TSPAN4, TXNL4B, ZC2HC1C, ZNF862
